# Wild-Type Vs A1Cf Kidneys GSE108548 1

Organism: Mus musculus
Source: Enrichr library RNAseq Automatic GEO Signatures Mouse
Set type: genes differentially expressed between conditions of a GEO RNA-seq study

Up-regulated or higher (250):
5730507C01Rik Adam9 Adamts5 Adamts1 Add2 Adh7 Afap1l2 Aim2 Akirin2 Akr1d1 Aldh1b1 Aldh3a2 Aldh5a1 Als2 Ankrd26 App Arhgap30 Atf3 Atp13a3 Atp6-ps Atxn2 Atxn7 AW209491 B2m Basp1 BC003331
Bcl10 Bcr Bmp2k Bpnt1 Brd10 C1ql3 Cacybp Casp1 Ccnb2 Cdk12 Chd1 Chdh Chst11 Clec12a Clec4a3 Clic4 Cmip Cmtm6 Cnn2 Col14a1 Csgalnact1 Ctps1 Ctss Cux1 Cyp2e1
Cyp4a12a Cyth4 Dact3 Dbt Ddhd1 Ddx60 Depdc1b Dkk2 Dlc1 Dnaaf3 Dnase1 Dock10 Dscaml1 Ect2 Eda2r Eeig1 Elavl1 Ep300 Epop Eri2 Etfa Evi2b Fat1 Fat4 Fbxl22
Fcamr Filip1 Fnbp1 Fyb1 Galnt17 Gbp10 Gbp3 Gbp6 Gm16016 GM21962 Gm3411 Gm37102 Gm42785 Gm45062 Gm4956 Gm5619 Gpatch2 Gpt2 Grid1 H1f2 H4c8 Hbegf Hipk2 Homer1 Cpd
Hook2 Hps5 Ifnar1 Ift88 Iigp1 Ildr2 Impa1 Irx3 Itga11 Itgax Kmt2e Lama2 Lbr Ldlrad3 Limd1 Lsm12 Man1a Mapk13 Mark2 Mast4 Mbl1 Mccc2 Mctp1 Med13 Mef2c
Mgp Mn1 Mpeg1 Mro Msantd2 mt-Atp8 mt-Nd2 mt-Nd4 mt-Nd4l mt-Nd5 Mto1 Mtus1 Myo1f Nckap1l Nedd1 Nelfa Net1 Nexn Nfatc1 Nfil3 Nipsnap2 Nln Npr2 Hrg Nt5dc2
Nup160 Oas1g Oas2 Ola1 Orc4 Osbpl6 Osbpl8 Pak2 Pik3r5 Pla2g4b Plekha8 Plpp6 Plxna4 Ppp1r10 Ppp2r1b Prex2 Proca1 Ptprg Pxdn Rarres2 Rasa2 Rassf2 Rbbp6 Rbm12b1 Rbm47
Rhoq Rnf11 Rnf149 Rnf2 Rnf213 Rngtt Rpe Samd4b Scart2 Scyl2 Selenof Senp5 Serp1 Setd3 Sgpp1 Sh3bp5 Siah2 Sik2 Slc10a2 Slc16a12 Slc22a6 Slc38a2 Slc60a2a Slc9d1 Slco1a1
Smoc1 Sntb2 Spmip3 Stard9 Strn3 Stx7 Suclg2 Synj1 Taf13 Tent4b Tent5a Thbs2 Them7 Tmem25 Tmf1 Tnfrsf1b Tnks2 Tra2a Tra2b Traf3 Trak2 Trio Tshz1 Ttc39b Twf1
Ube2h Ugt2b37 Ugt2b5 Usp45 Uxs1 Vps50 Vwa8 Was Wdfy2 Wdfy4 Wdr82 Wnk2 Wwp1 Xpo1 Zbtb11 Zbtb35 Zc3h13 Zcchc14 Zeb2 Zfp655 Zfp980 Zfyve16 Zkscan3 Znrf2

Down-regulated or lower (250):
Slit2, A1cf, Ckmt1, Tbc1d17, Smim5, Ppm1f, Pgap4, Klhl31, Gc, Eif5a2, Pheta1, Ppp1r1a, Fam234b, Gpn2, Arl8a, Pdilt, Samd10, Kcnq1, Emc7, Nt5c3b, Gm9843, Tubb2b, Rhbg, Toe1, Flot2,
Smagp, Shroom2, Il17re, Bex3, 1500011B03Rik, Cd82, Plekhb1, Tfcp2l1, Smarcal1, Dbndd2, Gca, Spink8, Lifr, Use1, Gm10643, Adprs, Bsnd, Ubxn10, Lurap1, Shpk, Stk32b, Lrrc15, Pi4k2b, Naa35, Pak6,
Laptm4b, Nup37, Exosc7, Ptpn18, Tgds, Fem1a, D730001G18RIK, Hcst, Tmem132b, Nudt4, Jrk, Ugt2b34, Nicn1, Rnf113a1, Epha5, Gsta4, Zfp184, Fdft1, Nynrin, Zfp784, Dact2, B3gnt8, Sh3bgrl3, Tmem38a, Stk32a,
Maged2, Apol7b, Slc16a14, Dmap1, Ap1m2, AI429214, Rab11fip4, Cers2, AI854703, Rtl8b, Adgrg1, BC021614, Mri1, Fam124a, Kcnj10, Plin3, Scnn1a, Edc3, Kng2, Tbc1d22a, Atg101, Blvra, Tspan8, Zfp94, Gcgr,
Cyp2d26, Rab25, Zwint, Pex5, Borcs6, Uroc1, Cstf2t, Srpra, Tcea2, Abtb1, Prr22, Fpgs, Akr1c19, Spns3, Cbx6, H2az1, AU040320, Sfi1, Slc39a8, Apbb1, Tmem216, Fbxl9, Pgap6, Wfdc15b, Swsap1,
Npy6r, Mtcl1, Acot8, Cd59a, Oat, Rab27a, Slc39a13, Prkcq, Ano6, Tmed4, Prcp, Clcnkb, Tceanc2, 3110070M22Rik, Dnajc3, Tor1a, Sv2a, Rabac1, Slc29a2, Gm1980, Syt17, Homez, Gm42715, Pld3, Aif1l,
Maea, Alkbh3, Lclat1, Spint1, Scnn1b, Me3, Cln3, Ccdc166, C2cd5, Porcn, Dbndd1, Tmem35a, Slc45a4, Pisd-ps1, Zfp39, Erln, Bex4, Igfbp1, Rpl10a-ps1, Kctd17, Slc35e4, Fuz, Rusc1, Umod, Las1l,
Pgrmc1, Vps33b, Rpl15-ps6, Trim43c, Egf, Egfl6, Krt7, Ndrg3, Stx4a, Mlst8, Fbxo44, Snx21, 1700030K09Rik, Ildr1, Hddc3, Wnk4, Plekhm2, Hdac11, RP23-41B18.5, Ide, Hmgcl, Dera, Itpk1, Pla2g3, Tab1,
Map10, Bcl2l12, Slc2a5, Rdh11, Ebag9, Spc25, Slc35f5, St14, Atp6v1b1, AC149090.1, Zfp119b, Gm13033, Rdh14, Nbdy, Apoa2, Ubox5, Ybx2, Zfp61, Rsph9, Cuedc2, Zfp383, Angptl3, Aar2, Tcf24, Tusc3,
Ipo8, Phactr1, Ezh1, Top3b, Eif2b4, Ankmy2, Tom1l2, Rtl8a, Dhdh, Isca2, Cldn10, Scn4b, Ifitm2, Limk2, Hoxb8, Sms-ps, Commd5, Pafah1b3, Selenow, Ccdc9b, Vav3, Spp2, Sfxn3, Wscd2, Wrnip1

Study: GSE108548
